alvespimycin-993
Homo sapiens, Harmonizome dataset CMAP Signatures of Differentially Expressed Genes for Small Molecules

Set type: small molecule perturbation
Association: gene-small molecule associations by differential expression of gene following small molecule perturbation
Measurement: gene expression by microarray

Increased expression (98):
RFPL3, ABHD4, SERPINH1, GPX2, PRSS16, ADCY7, RGS2, TAF9B, LYPD1, HLA-J, CLCN5, ZNF419, STAT5A, TMEFF1, SERPINF1, HSPA4L, ZNF10, HMOX1, FLT1, RALGDS, BMP5, TENT5C, ACVR1B, ZNF227, P4HA2,
VLDLR, DYNC1LI2, AKR1B10, PRLR, TAF4, ZNF197, TSPYL2, PLK4, TMEM53, CSRP2, FOXG1, MLLT11, MAPK8IP3, ELSPBP1, B4GALNT1, ZNRF4, SLC7A1, HFE, EPHB2, C1QTNF3, MTMR8, DNAH3, SH3BGR, HERC3, IFT27,
MAGI1, MGC12488, HSPH1, ZNF16, PKNOX1, CASP1, ZC3H7B, PGF, NMT2, HLA-DRB6, HSPA1A, GRIK5, PIM2, DBF4B, ZNF329, PKP1, DICER1, TGFA, SNAI2, AGFG1, AQP1, PHOX2B, PPFIA3, GLS, SEMA3B,
PMS2P3, AFF2, ABCA7, SLC16A3, HMGCS1, TASL, ADM, NCBP1, OSGIN1, SSBP1, CAMK2G, RYR1, NDRG1, PDE12, BIN1, SLC7A11, DNAJB4, MUC5AC, HSPA6, PIK3CD, CFLAR, DNAJA1, DNAJB1

Decreased expression (99):
- ACKR3 (atypical chemokine receptor 3)
- ACYP1 (acylphosphatase 1)
- AKAP12 (A-kinase anchoring protein 12)
- ANKRD36B (ankyrin repeat domain 36B)
- ANP32A-IT1 (ANP32A intronic transcript 1)
- AOPEP (aminopeptidase O (putative))
- ASTE1 (asteroid structure-specific endonuclease 1)
- ATAD3A (ATPase family AAA domain containing 3A)
- BAGE (B melanoma antigen)
- BRINP3 (BMP/retinoic acid inducible neural specific 3)
- C10orf88 (chromosome 10 open reading frame 88)
- CBX4 (chromobox 4)
- CEBPA (CCAAT enhancer binding protein alpha)
- CHAC1 (ChaC glutathione specific gamma-glutamylcyclotransferase 1)
- CYP20A1 (cytochrome P450 family 20 subfamily A member 1)
- CYP26A1 (cytochrome P450 family 26 subfamily A member 1)
- CYP2J2 (cytochrome P450 family 2 subfamily J member 2)
- DDIT3 (DNA damage inducible transcript 3)
- DIP2A (DIP2 acetate--CoA ligase A)
- DSE (dermatan sulfate epimerase)
- EGR3 (early growth response 3)
- EPN3 (epsin 3)
- ETAA1 (ETAA1 activator of ATR kinase)
- FBXL15 (F-box and leucine rich repeat protein 15)
- FPGS (folylpolyglutamate synthase)
- GPR19 (G protein-coupled receptor 19)
- GUF1 (GTP binding elongation factor GUF1)
- HIVEP1 (HIVEP zinc finger 1)
- HSPBAP1 (HSPB1 associated protein 1)
- ID1 (inhibitor of DNA binding 1)
- ID2 (inhibitor of DNA binding 2)
- IER2 (immediate early response 2)
- IRX5 (iroquois homeobox 5)
- JUNB (JunB proto-oncogene, AP-1 transcription factor subunit)
- KCNN4 (potassium calcium-activated channel subfamily N member 4)
- KDM7A (lysine demethylase 7A)
- KIZ (kizuna centrosomal protein)
- KLF10 (KLF transcription factor 10)
- KRT8P12 (keratin 8 pseudogene 12)
- LCP1 (lymphocyte cytosolic protein 1)
- LRFN4 (leucine rich repeat and fibronectin type III domain containing 4)
- LY6G5C (lymphocyte antigen 6 family member G5C)
- MANSC1 (MANSC domain containing 1)
- MAP3K3 (mitogen-activated protein kinase kinase kinase 3)
- METTL2B (methyltransferase 2B, tRNA N3-cytidine)
- METTL8 (methyltransferase 8, tRNA N3-cytidine)
- MICALL2 (MICAL like 2)
- MINDY1 (MINDY lysine 48 deubiquitinase 1)
- MTRF1 (mitochondrial translation release factor 1)
- MYC (MYC proto-oncogene, bHLH transcription factor)
- NALF2 (NALCN channel auxiliary factor 2)
- NCS1 (neuronal calcium sensor 1)
- NMU (neuromedin U)
- NUP42 (nucleoporin 42)
- PCF11 (PCF11 cleavage and polyadenylation factor subunit)
- PGPEP1 (pyroglutamyl-peptidase I)
- PMS1 (PMS1 homolog 1, mismatch repair system component)
- PNPLA6 (patatin like domain 6, lysophospholipase)
- POLR1G (RNA polymerase I subunit G)
- PPIP5K2 (diphosphoinositol pentakisphosphate kinase 2)
- PPRC1 (PPARG related coactivator 1)
- PRKAB2 (protein kinase AMP-activated non-catalytic subunit beta 2)
- PRKCD (protein kinase C delta)
- PRMT7 (protein arginine methyltransferase 7)
- PUS1 (pseudouridine synthase 1)
- PYCR3 (pyrroline-5-carboxylate reductase 3)
- RAPGEFL1 (Rap guanine nucleotide exchange factor like 1)
- RBBP6 (RB binding protein 6, ubiquitin ligase)
- RBM14 (RNA binding motif protein 14)
- RFTN1 (raftlin, lipid raft linker 1)
- RGS16 (regulator of G protein signaling 16)
- RIBC2 (RIB43A domain with coiled-coils 2)
- RIPK1 (receptor interacting serine/threonine kinase 1)
- RRS1 (regulator of ribosome synthesis 1)
- SCO2 (synthesis of cytochrome C oxidase 2)
- SGTA (small glutamine rich tetratricopeptide repeat co-chaperone alpha)
- SH2B2 (SH2B adaptor protein 2)
- SHARPIN (SHANK associated RH domain interactor)
- SIRAL2 (SIR2 antiphage like 2)
- SLC10A3 (solute carrier family 10 member 3)
- SLC27A6 (solute carrier family 27 member 6)
- SLC35H1 (solute carrier family 35 member H1)
- SLC39A1 (solute carrier family 39 member 1)
- SMAD7 (SMAD family member 7)
- SMPDL3B (sphingomyelin phosphodiesterase acid like 3B)
- SNORA21 (small nucleolar RNA, H/ACA box 21)
- SPATA2L (spermatogenesis associated 2 like)
- SYTL2 (synaptotagmin like 2)
- TBC1D31 (TBC1 domain family member 31)
- TFRC (transferrin receptor)
- TJP3 (tight junction protein 3)
- TOP6BL (TOP6B like initiator of meiotic double strand breaks)
- TPCN1 (two pore segment channel 1)
- TRAPPC12 (trafficking protein particle complex subunit 12)
- UBQLN4 (ubiquilin 4)
- ZBED1 (zinc finger BED-type containing 1)
- ZFTA (zinc finger translocation associated)
- ZMAT5 (zinc finger matrin-type 5)
- ZNF239 (zinc finger protein 239)
